Genes Down-Regulated In Pvalb/Th-expressing Interneurons Of HD Patients Vs Control PMID32681824
Homo sapiens, Enrichr library HDSigDB Human 2021

Study: PMID:32681824
Set type: gene signatures collected for Huntington's disease research
Resource: https://www.hdinhd.org/

Genes (1605):
AACS, AASDH, ABCA1, ABCA5, ABCA6, ABCA9, ABCB7, ABCC5, ABCD2, ABHD17B, ABHD18, ABHD6, ABL2, ACADM, ACAP2, ACAT2, ACBD6, ACER3, ACO1, ACOT11, ACTB, ACTG1, ACTN1, ACTR10, ACTR2,
ACVR1, ACVR1C, ACYP2, ADAM32, ADAM33, ADAMTS20, ADAMTS9, ADAR, ADCY1, ADK, ADRA1A, AEBP2, AFF3, AFTPH, AGBL3, AGBL4, AGK, AGPAT5, AGPS, AGTPBP1, AHI1, AKAP1, AKAP11, AKAP6, AKAP9,
AKR1E2, ALDH5A1, ALG14, ALS2, AMH, ANAPC1, ANAPC10, ANGPT2, ANKAR, ANKMY1, ANKRD10, ANKRD11, ANKRD13A, ANKRD26, ANKRD28, ANKRD29, ANKS3, ANKS6, ANKUB1, ANO10, ANTXR1, AP1G2, AP3B2, APC, APH1B,
API5, APLP1, APLP2, APOE, APOO, APPL2, APTX, AQR, ARB2A, ARFGAP3, ARFGEF1, ARFGEF2, ARFIP1, ARGLU1, ARHGAP12, ARHGAP22, ARHGAP24, ARHGEF9, ARK2C, ARL4C, ARMC2, ARMC8, ARMC9, ARMCX3, ARMCX4,
ARPP19, ARPP21, ARSB, ARSG, ASCC2, ASCC3, ASIC2, ASNS, ASPH, ATAD2B, ATF6B, ATF7IP2, ATG14, ATP10D, ATP13A3, ATP1B1, ATP1B3, ATP2A2, ATP2B1, ATP2B3, ATP5F1A, ATP5IF1, ATP5MJ, ATP5PB, ATP5PF,
ATP6AP2, ATP6V1B2, ATP6V1D, ATP6V1H, ATP8B1, ATP9B, ATR, ATRN, ATRX, ATXN2L, AVIL, B2M, B3GALNT2, B3GLCT, B4GALT6, BABAM2, BACH1, BAZ1B, BBOF1, BBS7, BCAT1, BCCIP, BCHE, BCKDHB, BCL2L14,
BCL7C, BCL9, BCLAF1, BCLAF3, BDH1, BDP1, BEND6, BEST3, BEX1, BEX2, BEX3, BEX4, BICC1, BICD1, BIRC6, BMPR2, BMS1, BOD1L1, BPTF, BRAF, BRCC3, BRD1, BRD10, BRWD1, BTAF1,
BTBD8, C1QTNF7, C2CD3, C2CD5, CA3, CABCOCO1, CABIN1, CABLES1, CACNA1B, CACNB2, CALCOCO1, CALM1, CALR, CALU, CAMK2A, CAND1, CANX, CAPN7, CAPRIN2, CAPZA2, CARMIL1, CASK, CBR4, CC2D2A, CCDC14,
CCDC171, CCDC191, CCDC192, CCDC59, CCDC66, CCDC7, CCDC82, CCDC88A, CCDC91, CCDC92, CCNH, CCNT2, CCPG1, CCSER1, CCSER2, CCT2, CD200, CD2AP, CD46, CD99L2, CDC42BPA, CDH20, CDH22, CDH4, CDH8,
CDK12, CDK17, CDKL2, CDKL5, CEBPZ, CENPP, CEP162, CEP192, CEP290, CEP57, CEP68, CEP83, CEP97, CFAP221, CFAP43, CFAP61, CFAP70, CHCHD10, CHCHD2, CHCHD2P9, CHD1, CHD2, CHD7, CHD8, CHD9,
CHGA, CHGB, CHKA, CHM, CHSY3, CHTOP, CIRBP, CIRSR, CISD1, CKAP5, CKB, CLCN3, CLEC2L, CLHC1, CLIP1, CLTA, CLTC, CMC2, CMYA5, CNIH3, CNKSR3, CNOT10, CNR1, CNRIP1, CNTLN,
CNTN4, CNTN5, CNTN6, CNTNAP4, CNTNAP5, CNTRL, COG6, COL19A1, COL25A1, COL5A2, COLQ, COMMD1, COP1, COPB2, CORO6, COTL1, COX4I1, COX5B, COX7A2L, COX7C, COXFA4, CPLANE1, CPLX2, CPNE4, CPQ,
CPVL, CRB1, CREBZF, CRELD1, CRELD2, CRHR1, CRIM1, CRLF3, CRTAC1, CRYAB, CRYL1, CSAD, CSMD3, CST3, CTSL, CTSV, CTTN, CTXND1, CUL1, CUL3, CUL5, CUX2, CYB5D2, CYB5R4, CYCS,
CYFIP1, CYLD, CYP2U1, CYP46A1, CYP4V2, CYREN, CYTH1, CYYR1, DACH2, DAPK1, DBT, DCAF10, DCAF5, DCBLD2, DCHS2, DCTN4, DDIT3, DDX18, DDX24, DDX46, DDX5, DDX50, DECR1, DELE1, DENND1B,
DENND4A, DENND4C, DENND6A, DGKB, DGKD, DGKH, DGLUCY, DHDDS, DHX29, DHX32, DHX36, DIAPH2, DICER1, DIP2A, DKK3, DLC1, DLD, DLEU7, DLGAP2, DMGDH, DMXL1, DNAAF9, DNAH9, DNAJB14, DNAJC1,
DNAJC10, DNAJC2, DNAJC24, DNAJC3, DNER, DNM1L, DOC2B, DOCK3, DPH6, DPM1, DPY19L2, DPY19L2P1, DPY19L2P2, DRC11, DRC4, DSCAM, DSTN, DTNB, DYNC1H1, DYNC1I2, DYNC2H1, DYNC2LI1, DYSF, DZIP1, DZIP3,
E2F3, ECHDC2, EDIL3, EEFSEC, EFCAB6, EFEMP1, EGFR, EHMT1, EID1, EIF1, EIF1B, EIF4A2, EIF4B, EIF5, EIF5B, EIPR1, ELF2, ELOVL6, ELOVL7, ELP1, ELP2, ELP4, EMID1, EML1, EML5,
EML6, EMSY, ENAH, ENPP5, ENTPD3, ENY2, EP400, EPB41L5, EPC2, EPG5, EPHA4, EPHA7, EPHX2, EPM2AIP1, ERCC1, ERCC3, ERCC6L2, ERCC8, ERICH1, ERO1B, ESCO1, ESF1, ESYT2, ETFA, ETFDH,
ETV1, EVI5, EXOC1, EXOC6, EXOC6B, EXOG, EXOSC10, EYA3, EYA4, FABP5, FABP5P3, FAF1, FAM110B, FAM120B, FAM135A, FAM13A, FAM13B, FAM168A, FAM168B, FAM184A, FAM228B, FANCM, FAR1, FASTKD1, FASTKD2,
FAT3, FBXL13, FBXL4, FBXL5, FBXO22, FCHSD2, FDPS, FEZ2, FGD4, FGD5, FGF13, FGF9, FILIP1L, FKTN, FLVCR1, FN3K, FNBP4, FNDC3A, FNIP2, FOCAD, FOXJ3, FOXN3, FOXRED1, FRA10AC1, FRAS1,
FRMPD4, FRRS1L, FTH1, FTL, FTO, FUT8, FUT9, FYRD1, GABRG2, GAD1, GAD2, GAK, GALNT1, GALNT11, GALNT13, GALNT14, GALNT2, GAN, GAREM1, GBE1, GBF1, GCC2, GCFC2, GDAP1, GFM1,
GFOD1, GFPT1, GGT7, GHR, GIGYF2, GLMN, GLRA3, GLRB, GLRX3, GLYR1, GMDS, GMPS, GNG7, GNL1, GOLGA4, GOLGB1, GOLT1B, GOSR1, GOT1, GOT2, GPALPP1, GPATCH2, GPATCH2L, GPATCH8, GPCPD1,
GPHN, GPLD1, GPR107, GPRASP1, GPT2, GREB1, GREB1L, GRIA1, GRIA2, GRIA4, GRIK1, GRIK4, GRIN2A, GRIP2, GRIPAP1, GRK4, GSAP, GSK3B, GSTK1, GTF2E2, GTF2I, GULP1, GUSB, HACD3, HAPLN1,
HDAC8, HDAC9, HDX, HEATR3, HECTD1, HECTD2, HELQ, HERC1, HERC2, HERC4, HERC6, HERPUD1, HEXB, HFM1, HGSNAT, HHIP, HIBADH, HINFP, HINT1, HLCS, HLTF, HMGCR, HMGCS1, HMGN1, HMGN2,
HMGXB4, HNRNPD, HNRNPDL, HNRNPK, HNRNPL, HNRNPLL, HNRNPM, HNRNPR, HOOK3, HPCA, HS3ST5, HSD17B12, HSD17B4, HSP90B1, HSP90B2P, HSPA5, HSPBAP1, HSPD1, HUS1, HYDIN, IBTK, ICA1, ICA1L, ICE1, IFNGR1,
IFNGR2, IFT43, IFT54, IGF2R, IGFBP5, IL1RAPL2, IL6ST, IL7, IMMP2L, IMMT, INPP1, INTS10, INTS7, INTU, INVS, IQSEC1, IRAK1BP1, ISCU, ITFG1, ITGB1, ITPR2, JAG1, JAK1, JAK2, JAKMIP2,
JMJD1C, JPH4, KANSL3, KAT6B, KCNH7, KCNIP4, KCNK1, KCNQ1, KCTD1, KDM5A, KDM6A, KHDC4, KIAA0319L, KIAA0586, KIAA0825, KIAA1328, KIAA1958, KIF16B, KIF21A, KIF3A, KIF9, KIFAP3, KIN, KIT, KLHL1,
KLHL13, KLHL2, KLHL20, KLHL23, KLHL28, KLHL32, KLHL42, KLHL5, KMO, KMT5B, KNDC1, KPNA1, KPNA3, KPNB1, KTN1, L2HGDH, L3MBTL4, LANCL1, LARGE1, LARP1B, LARS2, LDAH, LDHB, LDLRAD4, LEPR,
LHFPL5, LHFPL6, LHX6, LIN52, LINC02210-CRHR1, LMBRD1, LMF1, LONP2, LONRF1, LONRF2, LPCAT2, LPGAT1, LPIN1, LRP12, LRP4, LRPPRC, LRRC1, LRRC2, LRRC28, LRRC39, LRRC49, LRRC7, LRRC9, LRRCC1, LRRFIP1,
LRRFIP2, LRRN2, LTBP1, LUC7L, LURAP1L, LUZP1, LYPLAL1, LYSMD4, LYST, M6PR, MAGED1, MAK, MALT1, MAML3, MAMLD1, MAN1A2, MANBA, MAP1A, MAP1LC3B, MAP1LC3B2, MAP3K13, MAP3K2, MAP3K20, MAP3K4, MAP3K5,
MAPDA, MAPK4, MAPK8, MARK1, MARK3, MAX, MBD5, MBOAT2, MBTPS1, MCC, MCM3AP, MDH1, ME1, MECR, MED14, MED21, MED23, MED27, MEF2A, MEGF11, METAP1D, METTL15, METTL15P1, METTL24, METTL25,
METTL6, MFAP3, MFF, MFN1, MGA, MGAT5, MGMT, MICU1, MICU2, MICU3, MIPOL1, MKRN3, MLH3, MLXIP, MNAT1, MON2, MPC1, MPHOSPH8, MPHOSPH9, MPPED2, MPRIP, MRAP2, MRPL33, MRPS16, MRPS25,
MRRF, MSH2, MSH3, MSMO1, MTCL2, MTDH, MTERF1, MTERF4, MTF2, MTHFS, MTIF3, MTMR1, MTMR4, MTOR, MTREX, MTUS2, MYCBP2, MYO6, MYO9A, MYRFL, MYRIP, MZF1, N4BP1, N4BP2, N4BP2L2,
NAA15, NAA16, NAALAD2, NAALADL2, NACA, NAGPA, NAIP, NAPG, NBEA, NBEAL1, NCAPD3, NCBP3, NCKAP5, NCOA7, NCOR1, NCOR2, NDEL1, NDFIP1, NDUFA10, NDUFAF5, NDUFB9, NDUFV1, NECAB1, NECAB2, NEK1,
NEK10, NEK9, NELFCD, NETO1, NEXMIF, NFE2L2, NFIB, NFIX, NFX1, NHLRC3, NIM1K, NINL, NIPBL, NIPSNAP2, NKAIN3, NKTR, NKX2-1, NLN, NMD3, NME4, NME5, NME7, NMNAT3, NMRK1, NNMT,
NNT, NOL10, NOPCHAP1, NOS1AP, NOXA1, NPAS2, NPEPPS, NPTXR, NQO2, NR2C1, NR2C2, NRBP2, NRCAM, NRDC, NRF1, NRSN1, NSD3, NSF, NSMAF, NSMCE2, NSUN3, NT5C3A, NTN4, NUCB2, NUDT5,
NUMB, NUP160, NUP210, NUP214, NUP54, NUS1, OAT, OBSL1, OCA2, ODF2L, ODR4, OGA, OGDH, OGFOD3, OGT, OLA1, OPN3, ORC2, ORC3, ORMDL1, OSBP2, OSGEP, OSTM1, OTUD4, P4HA3,
P4HTM, PACS2, PACSIN2, PAN3, PAPPA, PARD3, PARVA, PAXBP1, PBRM1, PCBP3, PCCA, PCDH15, PCDH8, PCM1, PCMTD1, PCNX1, PCNX2, PCNX4, PCP4, PCSK2, PCSK5, PDCD4, PDCD6IP, PDCD7, PDE10A,
PDE3A, PDE5A, PDGFC, PDGFD, PDHA1, PDIA6, PDXDC1, PDXDC2P, PDXK, PDZD2, PDZD8, PEBP1, PELI2, PEX1, PEX3, PEX6, PGAM1, PGAM4, PGBD1, PGBD2, PGM2L1, PGM5, PGP, PGRMC1, PHACTR4,
PHC1, PHF20L1, PHIP, PHKA2, PHTF2, PHYKPL, PI4KA, PIGB, PIGL, PIGN, PIK3C2A, PILRB, PITRM1, PJA2, PKIG, PKN2, PKP2, PLCL2, PLCXD3, PLD5, PLEKHH1, PLPP1, PLPPR4, PLS1, PMM2,
PMPCB, PMS1, PNISR, PNMA3, PNN, PNPT1, POGZ, POLD3, POLK, POM121, POM121B, POM121C, POU2F1, PPARGC1B, PPFIBP1, PPIA, PPIP5K2, PPM1K, PPM1L, PPME1, PPP1R10, PPP1R12B, PPP1R1C, PPP1R3E, PPP1R9A,
PPP2R3A, PPP6R3, PRELID2, PREPL, PRIMPOL, PRKAG1, PRKAR1A, PRKD1, PRKG2, PRMT9, PROS1, PROX1, PRP4K, PRPF40B, PRPF6, PRR16, PRSS12, PSAP, PSMA3, PSMD14, PSME4, PSPC1, PTCD3, PTPN18, PTPN2,
PTPN4, PTPRG, PTPRN, PTPRO, PTPRR, PUM2, PUM3, PURA, PUS7L, PWWP2A, RAB11A, RAB11FIP2, RAB18, RAB22A, RAB27A, RAB28, RAB2A, RAB3GAP1, RAB3IP, RAB5A, RAB6A, RAB6C, RAB6D, RAB7A, RABGAP1,
RAI2, RALA, RALGAPA1, RALGAPA2, RALGAPB, RALYL, RANBP17, RANBP2, RAP1GAP, RAPH1, RASA2, RASGRF1, RAVER2, RB1CC1, RBBP6, RBFOX2, RBKS, RBL2, RBM25, RBM26, RBM39, RBM41, RBM6, RBMS1, RBMX,
RC3H1, RCAN2, RCN2, RCOR3, RDX, REL, REPS1, RERG, REV1, REV3L, RFC1, RFLNA, RFTN1, RFX7, RGS11, RGS12, RGS17, RGS7, RHBDL2, RHEB, RHOT2, RIC1, RIC3, RIC8B, RICTOR,
RIF1, RIMKLB, RIMS2, RIPOR2, RIT2, RLF, RMDN2, RMND1, RND3, RNF111, RNF13, RNF130, RNF144A, RNF149, RNF150, RNF180, RNH1, RNMT, RNPC3, ROBO2, ROR1, RPAP2, RPGRIP1L, RPL14, RPL15,
RPL23A, RPL24, RPL29, RPL30, RPL31, RPL35A, RPL37, RPL5, RPL6, RPN1, RPRD2, RPS19, RPS23, RPS24, RPS27A, RPS4X, RPS6KA5, RPS6KC1, RPS7, RPTOR, RSF1, RSRP1, RTF1, RTN4, RUBCNL,
RUFY3, RUNDC3B, RYBP, RYK, SAP30, SARAF, SART3, SAT2, SBF2, SCAF11, SCAPER, SCFD1, SCFD2, SCG2, SCG3, SCG5, SCLT1, SCMH1, SCN3A, SDF4, SDHA, SDHB, SEC14L1, SEC22A, SEC23IP,
SEC31A, SEC61A2, SECISBP2, SEL1L, SELENOO, SEMA5A, SEMA5B, SENP5, SENP6, SENP7, SERINC1, SERINC5, SERPINB9, SETD2, SETD5, SETX, SFPQ, SFXN1, SFXN4, SGCD, SGCZ, SGPP2, SGSM2, SH3BGRL, SH3BP5,
SH3GLB1, SH3YL1, SHISA6, SIAH3, SIL1, SIPA1L1, SLC13A3, SLC19A2, SLC1A1, SLC22A15, SLC24A3, SLC24A4, SLC25A12, SLC25A13, SLC25A26, SLC25A27, SLC25A3, SLC25A36, SLC25A37, SLC25A5, SLC2A13, SLC30A5, SLC30A7, SLC35B4, SLC35D4,
SLC35F3, SLC35F4, SLC35F5, SLC36A4, SLC38A6, SLC4A10, SLC4A3, SLC4A4, SLC4A7, SLC5A4, SLC6A1, SLC7A8, SLC8A1, SLC8B1, SLC9D1, SLCO1C1, SLCO5A1, SLMAP, SLTM, SLX4IP, SMAD9, SMAP1, SMCHD1, SMG1, SMG7,
SMIM8, SMYD2, SNAP25, SNAP91, SNRNP70, SNU13, SNX14, SNX24, SNX25, SNX32, SOD1, SON, SPAG16, SPAG9, SPART, SPATA6, SPATA7, SPCS1, SPCS2, SPEF2, SPESP1, SPG11, SPG7, SPIDR, SPOCK1,
SPTAN1, SQLE, SQSTM1, SRD5A3, SRM, SRP14, SRRM1, SRRM3, SRSF10, SRSF11, SRSF4, SRSF5, SRSF7, ST18, ST3GAL5, ST6GAL2, STAC, STARD4, STK3, STK33, STMN3, STRADB, STRBP, STRN3, STX3,
STXBP1, STXBP5, STXBP5L, SUB1, SUCLA2, SUCLG1, SUCO, SUGP2, SULT1A1, SULT1A2, SULT1A3, SULT1A4, SUMF1, SUPT3H, SUPT7L, SUPV3L1, SUSD4, SUSD5, SV2A, SVIL, SYCE1, SYCP2L, SYNE1, SYNPO2, SYNPR,
SYT14, SYTL2, TACC1, TAF15, TAF1D, TAF2, TANGO6, TARBP1, TASP1, TATDN3, TBC1D19, TBC1D22A, TBC1D32, TBC1D9, TBCA, TBCK, TCAIM, TCERG1, TCF25, TCF7L1, TCTN1, TDRP, TEFM, TENM2, TENT2,
TENT5A, TERF1, TERF2IP, TET2, TEX15, TFCP2, TFG, TFRC, THOC1, THSD4, THSD7A, TIAL1, TIMM23, TIMM23B, TIMP3, TIPRL, TLE2, TLK1, TLL1, TLL2, TM2D1, TM2D3, TM6SF1, TM9SF3, TMCC1,
TMCO4, TMED4, TMEM131L, TMEM14A, TMEM168, TMEM184C, TMEM196, TMEM232, TMEM260, TMEM38B, TMEM50B, TMEM64, TMEM87A, TMOD2, TMSB4X, TMTC3, TNRC6A, TOGARAM1, TOM1L1, TP53BP1, TPCN2, TPGS2, TPM1, TPM3, TPP2,
TPR, TPT1, TPT1P8, TPTE, TPTE2, TRA2A, TRAF5, TRAK2, TRANK1, TRAPPC12, TRAPPC13, TRAPPC9, TRIM23, TRIM33, TRIM67, TRIP11, TRIP12, TRMT11, TRMT9B, TRNT1, TRPC1, TRPC3, TRPM3, TRPM7, TSC1,
TSC22D1, TSGA10, TSPYL2, TTC1, TTC14, TTC17, TTC21B, TTC3, TTC8, TTI2, TUBA1A, TUBB2A, TUBE1, TULP4, TUT4, TVP23A, TXNRD1, TYW1, TYW1B, UBAP1, UBE2O, UBE3A, UBE3C, UBN1, UBXN4,
UCK2, UFL1, UGGT2, ULK3, ULK4, UNC13B, UNC80, UPF3A, UPP2, UQCC2, UQCR10, UQCRB, UQCRC2, UQCRH, UQCRHL, URI1, USO1, USP11, USP14, USP16, USP25, USP28, USP32, USP33, USP34,
USP37, USP47, USP53, USP6, UTP23, VCP, VEZT, VMP1, VPS35, VPS36, VPS41, VPS50, VPS53, VPS54, VTA1, VWA8, WASF1, WBP2NL, WDPCP, WDR12, WDR17, WDR19, WDR27, WDR37, WDR6,
WDR70, WDR75, WNK1, WRN, WSB1, WWP1, WWP2, XPA, XPC, XPO1, XPO4, XPOT, XRN2, XRRA1, YAF2, YME1L1, YWHAE, YWHAZ, ZBTB43, ZBTB7C, ZC3H13, ZC3H14, ZC3H15, ZC3H8, ZC4H2,
ZDHHC21, ZFC3H1, ZFR2, ZFYVE16, ZHX3, ZKSCAN1, ZMAT1, ZMYM4, ZMYND11, ZNF106, ZNF117, ZNF146, ZNF148, ZNF207, ZNF235, ZNF248, ZNF251, ZNF280D, ZNF292, ZNF326, ZNF385B, ZNF407, ZNF420, ZNF438, ZNF451,
ZNF471, ZNF490, ZNF518A, ZNF569, ZNF595, ZNF607, ZNF608, ZNF609, ZNF638, ZNF654, ZNF667, ZNF708, ZNF716, ZNF718, ZNF726, ZNF728, ZNF732, ZNF780A, ZNF780B, ZNF90, ZPBP, ZRANB2, ZRANB3, ZSCAN18, ZSCAN5A,
ZSCAN5B, ZSCAN5C, ZSCAN5DP, ZSWIM5, ZZEF1
